# Genes Up-Regulated In iSPNs Of 3 Mon HdhQ111 Vs HdhQ20 PMID32681824

Organism: Homo sapiens
Source: Enrichr library HDSigDB Human 2021
Set type: gene signatures collected for Huntington's disease research
Resource: https://www.hdinhd.org/

Genes (13):
- ABLIM1 (actin binding LIM protein 1)
- ALOXE3 (arachidonate epidermal lipoxygenase 3)
- BANP (BTG3 associated nuclear protein)
- CPNE8 (copine 8)
- ENO4 (enolase 4)
- EXD2 (exonuclease 3'-5' domain containing 2)
- KDM8 (lysine demethylase 8 (putative))
- MATN2 (matrilin 2)
- OTX1 (orthodenticle homeobox 1)
- PHACTR2 (phosphatase and actin regulator 2)
- PLEKHA7 (pleckstrin homology domain containing A7)
- TFCP2L1 (transcription factor CP2 like 1)
- ZNF605 (zinc finger protein 605)

Study: PMID:32681824
